Gene list: KCNK7
Species: Homo sapiens
Database: Harmonizome dataset LINCS L1000 CMAP CRISPR Knockout Consensus Signatures
Description: potassium two pore domain channel subfamily K member 7 (NCBI Entrez Gene Database, 10089)
Link: https://ncbi.nlm.nih.gov/gene/10089
Set type: gene perturbation
Association: gene-gene associations by differential expression of gene A following perturbation of gene B
Measurement: gene expression by L1000 assay

Increased expression (248):
MAGEA3, KRT14, WDR7, RRS1, KRT15, KRT5, KRT19, RARRES1, ALDH1A1, ANXA1, GABRP, IFI27, TFPI, SNAI2, CCN2, THBS2, TUBB2A, CAMK2N1, FKBP11, SERPINB2, CDC20, GNAI1, DRC9, DSP, MSMB,
LUM, ABCA8, CSTA, ADIRF, CMAHP, MARCKS, SERPINB5, ZFP36L2, IGF2BP3, IGFBP6, MT1X, DNAJC6, KRT7, RBM34, ISG20, S100A7, GLOD4, ADH1B, SLC26A3, LY96, DHRS2, SFRP4, MAGEA12, EREG, LINC00623,
CLCA4, TMEM176B, TXNL1, IRF6, CAV1, TGIF1, KRT17, GPR137B, PCK1, CDO1, RAB11FIP2, DUSP11, KRT13, H2BC5, ECM2, GLUD1, DNAJB4, CHMP2B, TP53I3, UGT2B28, ADD3, LTF, LXN, GAS1, FABP7,
PDZK1, NPY1R, EIF5A, ABCG2, SCN3A, SAT1, FXYD5, GAPDH, GADD45A, CLDN8, PDK4, EVI2A, CYP26B1, BPGM, ACAT1, F2RL1, CFH, UGT2B4, TMEM176A, H2AC8, TMEM50B, JCHAIN, GPM6B, KLF6, GSTK1,
DAZAP2, PSMC2, C6, SEPTIN11, AGTR1, RAP2B, GTF2B, DHRS9, RUNDC3B, ARL3, VSNL1, CUTA, CXCL11, GLUD2, POSTN, CAV2, RRAGA, HCCS, MAFB, SRI, HSPA6, TMEM14A, COG5, GBA1LP, RGS4,
PRR5, SNAP25, KRT8, INHBA, KDSR, PDGFRL, MT1G, APOD, PDE4DIP, SSR3, TST, HMGCS2, ACSL4, MYT1L, IL33, GMDS, MRPL19, PGF, TRIM29, OSR2, TNNT1, PERP, SLC30A10, EAF2, DKK1,
CYTIP, CXCL13, PTGER4, MRPL39, ZG16, PDE4B, ORC5, CLDN7, TRIM22, MT1H, HTR2B, PCTP, CD59, GSTO1, FABP5, JAM2, ELF1, SRPX, STX8, BTG1, ATP8B4, TRHDE, CTNNB1, CAST, GPNMB,
CROT, IER5, ATP6V1C1, TCTA, TAF12, MICB, ADH5, PRNP, ANG, PLAU, SMG8, ADH1C, SMIM8, MPHOSPH6, ABHD6, IFT27, NR5A2, PPA1, SYNE3, PUF60, PID1, PLGRKT, CNR1, PSMA5, FADD,
MT1HL1, DEPP1, MARCHF5, CYBRD1, FAM169A, RNF14, PLPPR4, VPS4B, RAI14, SOD1, CDH1, MBD2, AGPS, ADPRM, EHHADH, MDFIC, ATP5MJ, TLR4, EFNA1, PSMD10, IKZF1, KIFAP3, FBXO11, ROPN1B, BRINP3,
ZBED2, PDLIM1, TANK, ECI2, CLU, HSPH1, MS4A12, SFN, SERPINB3, PEX2, FGB, CD163, IRF4, CIB1, KRT6B, NEAT1, EFCAB11, ERLIN2, SPA17, YPEL5, GMFB, RAB29, LEPR

Decreased expression (250):
SSBP2 GNAS CEACAM6 AUTS2 NFATC3 TGFBI SPRY2 PLBD1 ALOX5 CXCL14 GSTT1 CPE TBL1X NIBAN1 P4HB AKAP8 LSM5 PTP4A3 HLA-DQA1 HOMER2 ABCC3 GPX3 FLRT3 PTK2 RETREG1
FZD5 LIMCH1 DEGS1 IGFBP2 RNF167 CIT MAP7 STK39 PCP4 TSPYL5 TRAF5 KCNK3 SFTPA2 KCNS3 TESC PDHX BCL11A MANSC1 TPM4 DGKD FOXF1 FKBP10 CNPY3 CCNB2 GPC4
NXN JMJD6 ABCG1 LTB FARP1 RGS5 NME4 SRPRA IFRD2 CYFIP2 GAREM1 H1-0 SRC SHB IMPA2 COL9A2 MPRIP MEIS2 MAT2A TMEM63A PRSS8 MXRA7 REEP1 SCNN1A ZMYND8
ADGRL2 NUSAP1 PLEKHA5 TRIM44 CHRNA3 DCHS1 SPRY1 KLHL23 ACAT2 SFTPB KAZN MYH11 TNC GDF15 SPRY4 RBPMS DVL1 CHD9 KANK1 SFTPC MGRN1 CDKN1C MYLK QPCT NAV2
DEAF1 SV2A HSPG2 GANAB DNAJA3 CD320 PPP1R3C CST3 NUMA1 LRP5 CDH6 KPNB1 CEACAM5 PROM1 NAPA ARG2 SCMH1 GAB2 GAA BSPRY SPINT1 EXPH5 LPP THOC2 TNS1
SVIL PRKCB INPP5A FCER2 WWC3 PLN ZNF160 WSB2 NINL CDS1 PGGHG COPS7A LONP1 MN1 RBCK1 MX1 SRRM2 BCAT2 SLC12A2 KANK2 PER1 GUCY1A1 SOX11 P3H2 CUX1
CELSR1 KIF5B ULK1 XAF1 ANXA3 SOBP CYP2B6 DENND5A DES CA11 DACH1 ALDH3A2 COL2A1 PAM PHACTR2 BIN1 CAMK1 EPHX3 ARHGEF4 EMILIN1 MICALL1 EPB41L4B LGR5 GAL FERMT2
GALNT7 UNC13B STUB1 FBXW12 CA2 TBC1D8 PLLP FILIP1L NECAB3 EPHB2 LEF1 PTGS2 ATP9A SLC7A5 PMM2 CUEDC1 ALDH2 CNPPD1 ZNF512B CBFA2T2 GSTP1 ROGDI SLC25A36 PTPA PGC
KLK11 OGDH NDRG1 PRUNE2 PDZD2 SDC2 EMP2 CERS6 NQO2 PARP8 PILRB LYPD1 AGR2 ERBB3 HLA-DPA1 P3H4 MLEC PLXNB1 USP7 SLC35E1 CDR2L GPR20 GFOD3P DNMT3A BST2
PIK3C2B SMTN CLOCK SLCO4A1 LAMA5 ECHDC2 VWA1 PIN1 TARS1 FHL1 LCN2 LTBP2 REG1A ENC1 MX2 HERC5 CLDN3 ARHGAP33 NADK HAUS2 PRKCA PEX10 FBN2 MTRR NETO2
